Set: Radotinib_A-427
Species: Homo sapiens
Database: Harmonizome dataset Tahoe Therapeutics Tahoe 100M Perturbation Atlas
Description: Radotinib perturbation in A-427 cell line (Tahoe Therapeutics)
Set type: drug perturbation
Association: gene-drug perturbation associations by differential expression of gene following drug perturbation
Measurement: gene expression by RNA-seq

Increased expression (100):
- HSP90AA1 (heat shock protein 90 alpha family class A member 1)
- NPM1 (nucleophosmin 1)
- HSP90AB1 (heat shock protein 90 alpha family class B member 1)
- NAP1L1 (nucleosome assembly protein 1 like 1)
- ANXA1 (annexin A1)
- LDHA (lactate dehydrogenase A)
- TPI1 (triosephosphate isomerase 1)
- ENO1 (enolase 1)
- RPS3 (ribosomal protein S3)
- EIF4G1 (eukaryotic translation initiation factor 4 gamma 1)
- TPM3 (tropomyosin 3)
- DNAJC5 (DnaJ heat shock protein family (Hsp40) member C5)
- ASPH (aspartate beta-hydroxylase)
- EHBP1 (EH domain binding protein 1)
- EEF2 (eukaryotic translation elongation factor 2)
- HSPA8 (heat shock protein family A (Hsp70) member 8)
- AKAP12 (A-kinase anchoring protein 12)
- RPS7 (ribosomal protein S7)
- HNRNPA1 (heterogeneous nuclear ribonucleoprotein A1)
- BIRC3 (baculoviral IAP repeat containing 3)
- POTEF (POTE ankyrin domain family member F)
- UAP1 (UDP-N-acetylglucosamine pyrophosphorylase 1)
- PRDX1 (peroxiredoxin 1)
- SLC2A3 (solute carrier family 2 member 3)
- CCN2 (cellular communication network factor 2)
- HUWE1 (HECT, UBA and WWE domain containing E3 ubiquitin protein ligase 1)
- RPL3 (ribosomal protein L3)
- CCT6A (chaperonin containing TCP1 subunit 6A)
- RPS4X (ribosomal protein S4 X-linked)
- LOC112694756 (uncharaterized LOC112694756)
- SON (SON DNA and RNA binding protein)
- MARCHF4 (membrane associated ring-CH-type finger 4)
- RPS12 (ribosomal protein S12)
- EGR1 (early growth response 1)
- RPS2 (ribosomal protein S2)
- OSBPL8 (oxysterol binding protein like 8)
- PLK2 (polo like kinase 2)
- CSNK1A1 (casein kinase 1 alpha 1)
- SET (SET nuclear proto-oncogene)
- AKAP9 (A-kinase anchoring protein 9)
- GJA1 (gap junction protein alpha 1)
- ZBTB20 (zinc finger and BTB domain containing 20)
- PCM1 (pericentriolar material 1)
- ZNF407 (zinc finger protein 407)
- KMT2C (lysine methyltransferase 2C)
- PHLDA1 (pleckstrin homology like domain family A member 1)
- SFPQ (splicing factor proline and glutamine rich)
- SRRM2 (serine/arginine repetitive matrix 2)
- TOMM20 (translocase of outer mitochondrial membrane 20)
- DTNA (dystrobrevin alpha)
- MKI67 (marker of proliferation Ki-67)
- XRN1 (5'-3' exoribonuclease 1)
- TFPI (tissue factor pathway inhibitor)
- TUBB4B (tubulin beta 4B class IVb)
- HIVEP2 (HIVEP zinc finger 2)
- CALM1 (calmodulin 1)
- NSUN6 (NOP2/Sun RNA methyltransferase 6)
- EDN1 (endothelin 1)
- ZEB1 (zinc finger E-box binding homeobox 1)
- PEG10 (paternally expressed 10)
- BRD2 (bromodomain containing 2)
- SYNE2 (spectrin repeat containing nuclear envelope protein 2)
- PCBP2 (poly(rC) binding protein 2)
- BNIP3L (BCL2 interacting protein 3 like)
- RFX3 (regulatory factor X3)
- HMGA2 (high mobility group AT-hook 2)
- ERC1 (ELKS/RAB6-interacting/CAST family member 1)
- FKBP4 (FKBP prolyl isomerase 4)
- PGK1 (phosphoglycerate kinase 1)
- PRPF40A (pre-mRNA processing factor 40A)
- SUPT3H (SPT3 homolog, SAGA and STAGA complex component)
- BCLAF1 (BCL2 associated transcription factor 1)
- PKM (pyruvate kinase M1/2)
- MBNL1 (muscleblind like splicing regulator 1)
- NRDC (nardilysin convertase)
- ROCK1 (Rho associated coiled-coil containing protein kinase 1)
- ARHGEF10 (Rho guanine nucleotide exchange factor 10)
- ANP32E (acidic nuclear phosphoprotein 32 family member E)
- ZFYVE16 (zinc finger FYVE-type containing 16)
- ANKHD1 (ankyrin repeat and KH domain containing 1)
- EGFR (epidermal growth factor receptor)
- AFF4 (ALF transcription elongation factor 4)
- EZR (ezrin)
- TUBA1C (tubulin alpha 1c)
- GABARAPL1 (GABA type A receptor associated protein like 1)
- RPL9 (ribosomal protein L9)
- GPBP1 (GC-rich promoter binding protein 1)
- SRSF11 (serine and arginine rich splicing factor 11)
- BAZ1B (bromodomain adjacent to zinc finger domain 1B)
- WDR26 (WD repeat domain 26)
- COPA (coat protein complex I subunit alpha)
- SMC4 (structural maintenance of chromosomes 4)
- TYMS (thymidylate synthetase)
- CSMD1 (CUB and Sushi multiple domains 1)
- RAPGEF2 (Rap guanine nucleotide exchange factor 2)
- LRBA (LPS responsive beige-like anchor protein)
- RAB6A (RAB6A, member RAS oncogene family)
- PSMD14 (proteasome 26S subunit, non-ATPase 14)
- FOS (Fos proto-oncogene, AP-1 transcription factor subunit)
- IARS2 (isoleucyl-tRNA synthetase 2, mitochondrial)

Decreased expression (100):
- GAPDH (glyceraldehyde-3-phosphate dehydrogenase)
- TMSB10 (thymosin beta 10)
- ALDH1A1 (aldehyde dehydrogenase 1 family member A1)
- NLGN1 (neuroligin 1)
- MMP12 (matrix metallopeptidase 12)
- RPS6 (ribosomal protein S6)
- RPL35A (ribosomal protein L35a)
- SEMA3A (semaphorin 3A)
- RPLP1 (ribosomal protein lateral stalk subunit P1)
- ROBO2 (roundabout guidance receptor 2)
- RPL38 (ribosomal protein L38)
- AREG (amphiregulin)
- RPL23 (ribosomal protein L23)
- RPL8 (ribosomal protein L8)
- TENM3 (teneurin transmembrane protein 3)
- LRRTM4 (leucine rich repeat transmembrane neuronal 4)
- AHNAK (AHNAK nucleoprotein)
- SMURF2 (SMAD specific E3 ubiquitin protein ligase 2)
- RPL34 (ribosomal protein L34)
- RPS8 (ribosomal protein S8)
- HSPB1 (heat shock protein family B (small) member 1)
- RPS21 (ribosomal protein S21)
- RPLP2 (ribosomal protein lateral stalk subunit P2)
- VIM (vimentin)
- GNAS (GNAS complex locus)
- TAS2R14 (taste 2 receptor member 14)
- CXADR (CXADR cell adhesion molecule)
- RPS16 (ribosomal protein S16)
- RPS19 (ribosomal protein S19)
- DLC1 (DLC1 Rho GTPase activating protein)
- ATP5F1B (ATP synthase F1 subunit beta)
- KPNB1 (karyopherin subunit beta 1)
- KDM3A (lysine demethylase 3A)
- CANX (calnexin)
- RPS27A (ribosomal protein S27a)
- RPS23 (ribosomal protein S23)
- HMGB1 (high mobility group box 1)
- RPS27 (ribosomal protein S27)
- HNRNPA2B1 (heterogeneous nuclear ribonucleoprotein A2/B1)
- PDE4D (phosphodiesterase 4D)
- PTMA (prothymosin alpha)
- H1-0 (H1.0 linker histone)
- S100A6 (S100 calcium binding protein A6)
- SCD (stearoyl-CoA desaturase)
- TPT1 (tumor protein, translationally-controlled 1)
- CALR (calreticulin)
- RPS15 (ribosomal protein S15)
- SEMA3C (semaphorin 3C)
- PITPNC1 (phosphatidylinositol transfer protein cytoplasmic 1)
- HSPA5 (heat shock protein family A (Hsp70) member 5)
- RPL36A (ribosomal protein L36a)
- EIF4B (eukaryotic translation initiation factor 4B)
- NDUFV2 (NADH:ubiquinone oxidoreductase core subunit V2)
- RTN3 (reticulon 3)
- BCHE (butyrylcholinesterase)
- HNRNPD (heterogeneous nuclear ribonucleoprotein D)
- RPLP0 (ribosomal protein lateral stalk subunit P0)
- TRMT112 (tRNA methyltransferase activator subunit 11-2)
- PDIA3 (protein disulfide isomerase family A member 3)
- S100A10 (S100 calcium binding protein A10)
- RPS29 (ribosomal protein S29)
- TBL1XR1 (TBL1X/Y related 1)
- MYL12B (myosin light chain 12B)
- RPS20 (ribosomal protein S20)
- RPS24 (ribosomal protein S24)
- DKK1 (dickkopf Wnt signaling pathway inhibitor 1)
- RPL19 (ribosomal protein L19)
- ZNF207 (zinc finger protein 207)
- IFIH1 (interferon induced with helicase C domain 1)
- EDARADD (EDAR associated via death domain)
- ADGRG6 (adhesion G protein-coupled receptor G6)
- WWOX (WW domain containing oxidoreductase)
- CPOX (coproporphyrinogen oxidase)
- ITGBL1 (integrin subunit beta like 1)
- RPL28 (ribosomal protein L28)
- PDIA6 (protein disulfide isomerase family A member 6)
- PRKDC (protein kinase, DNA-activated, catalytic subunit)
- RPS5 (ribosomal protein S5)
- EEF1A1 (eukaryotic translation elongation factor 1 alpha 1)
- RPL12 (ribosomal protein L12)
- VMP1 (vacuole membrane protein 1)
- RBM39 (RNA binding motif protein 39)
- OGA (O-GlcNAcase)
- PCNP (PEST proteolytic signal containing nuclear protein)
- FAU (FAU ubiquitin like and ribosomal protein S30 fusion)
- RPL32 (ribosomal protein L32)
- CUX1 (cut like homeobox 1)
- CMIP (c-Maf inducing protein)
- VCL (vinculin)
- RAB10 (RAB10, member RAS oncogene family)
- SETD5 (SET domain containing 5)
- FUS (FUS DNA/RNA binding protein)
- CHCHD2 (coiled-coil-helix-coiled-coil-helix domain containing 2)
- BIRC2 (baculoviral IAP repeat containing 2)
- THSD7A (thrombospondin type 1 domain containing 7A)
- XPO1 (exportin 1)
- S100A9 (S100 calcium binding protein A9)
- CLDN1 (claudin 1)
- PRR11 (proline rich 11)
- CSE1L (chromosome segregation 1 like)
